CPC004 HA1E 24H-toremifene-10.0
Homo sapiens, Enrichr library LINCS L1000 Chem Pert

Set type: genes differentially expressed after treatment with a drug or compound
Resource: https://clue.io/

Up-regulated or higher (57):
- CPNE1 (copine 1)
- KCNK5 (potassium two pore domain channel subfamily K member 5)
- GCLC (glutamate-cysteine ligase catalytic subunit)
- CASP6 (caspase 6)
- NOTCH1 (notch receptor 1)
- PTK2B (protein tyrosine kinase 2 beta)
- CRK (CRK proto-oncogene, adaptor protein)
- BATF (basic leucine zipper ATF-like transcription factor)
- SOX11 (SRY-box transcription factor 11)
- CFAP45 (cilia and flagella associated protein 45)
- PMAIP1 (phorbol-12-myristate-13-acetate-induced protein 1)
- MSH6 (mutS homolog 6)
- ABCC3 (ATP binding cassette subfamily C member 3)
- ARHGAP28 (Rho GTPase activating protein 28)
- ABL1 (ABL proto-oncogene 1, non-receptor tyrosine kinase)
- ENDOU (endonuclease, poly(U) specific)
- HESX1 (HESX homeobox 1)
- LONP2 (lon peptidase 2, peroxisomal)
- C6orf62 (chromosome 6 open reading frame 62)
- CAPG (capping actin protein, gelsolin like)
- CACYBP (calcyclin binding protein)
- DLGAP4 (DLG associated protein 4)
- RPL39L (ribosomal protein L39 like)
- CCL5 (C-C motif chemokine ligand 5)
- CHRDL1 (chordin like 1)
- EHMT1 (euchromatic histone lysine methyltransferase 1)
- CBFA2T2 (CBFA2/RUNX1 partner transcriptional co-repressor 2)
- CDS2 (CDP-diacylglycerol synthase 2)
- KCNMA1 (potassium calcium-activated channel subfamily M alpha 1)
- AMZ2 (archaelysin family metallopeptidase 2)
- SMC1A (structural maintenance of chromosomes 1A)
- NAXD (NAD(P)HX dehydratase)
- FUBP1 (far upstream element binding protein 1)
- ANK1 (ankyrin 1)
- ANK2 (ankyrin 2)
- ITPR2 (inositol 1,4,5-trisphosphate receptor type 2)
- GNB5 (G protein subunit beta 5)
- DNAJC9 (DnaJ heat shock protein family (Hsp40) member C9)
- JPT2 (Jupiter microtubule associated homolog 2)
- CDK2 (cyclin dependent kinase 2)
- AOX1 (aldehyde oxidase 1)
- CLPX (caseinolytic mitochondrial matrix peptidase chaperone subunit X)
- BRCA2 (BRCA2 DNA repair associated)
- GHRHR (growth hormone releasing hormone receptor)
- CHRND (cholinergic receptor nicotinic delta subunit)
- CRISP3 (cysteine rich secretory protein 3)
- GMNN (geminin DNA replication inhibitor)
- KBTBD11 (kelch repeat and BTB domain containing 11)
- CRB1 (crumbs cell polarity complex component 1)
- CA12 (carbonic anhydrase 12)
- DLGAP1 (DLG associated protein 1)
- REEP4 (receptor accessory protein 4)
- EP400 (E1A binding protein p400)
- ZSCAN32 (zinc finger and SCAN domain containing 32)
- ELAVL1 (ELAV like RNA binding protein 1)
- DSG2 (desmoglein 2)
- COMMD4 (COMM domain containing 4)

Down-regulated or lower (39):
- ACAA2 (acetyl-CoA acyltransferase 2)
- AP3S2 (adaptor related protein complex 3 subunit sigma 2)
- AQP7 (aquaporin 7)
- ARHGAP22 (Rho GTPase activating protein 22)
- ARID1A (AT-rich interaction domain 1A)
- ARID5B (AT-rich interaction domain 5B)
- ARL2BP (ARF like GTPase 2 binding protein)
- BTBD3 (BTB domain containing 3)
- CCDC81 (coiled-coil domain containing 81)
- CCNC (cyclin C)
- CD7 (CD7 molecule)
- CDC42EP4 (CDC42 effector protein 4)
- CHML (CHM like Rab escort protein)
- CHP2 (calcineurin like EF-hand protein 2)
- CLDN7 (claudin 7)
- COL4A3 (collagen type IV alpha 3 chain)
- CORIN (corin, serine peptidase)
- DFFB (DNA fragmentation factor subunit beta)
- DNAJC6 (DnaJ heat shock protein family (Hsp40) member C6)
- EPS8L2 (EPS8 signaling adaptor L2)
- ERAL1 (Era like 12S mitochondrial rRNA chaperone 1)
- F8 (coagulation factor VIII)
- IGHM (immunoglobulin heavy constant mu)
- KCTD5 (potassium channel tetramerization domain containing 5)
- KNL1 (kinetochore scaffold 1)
- LTBR (lymphotoxin beta receptor)
- MRPL19 (mitochondrial ribosomal protein L19)
- NKAPD1 (NKAP domain containing 1)
- PTGDR (prostaglandin D2 receptor)
- PTPRC (protein tyrosine phosphatase receptor type C)
- PTPRF (protein tyrosine phosphatase receptor type F)
- PTPRJ (protein tyrosine phosphatase receptor type J)
- REX1BD (required for excision 1-B domain containing)
- TAFAZZIN (tafazzin, phospholipid-lysophospholipid transacylase)
- TBC1D1 (TBC1 domain family member 1)
- TSKU (tsukushi, small leucine rich proteoglycan)
- URI1 (URI1 prefoldin like chaperone)
- WASHC3 (WASH complex subunit 3)
- XBP1 (X-box binding protein 1)
